Organism: Homo sapiens
Source: Harmonizome dataset Carcinogenome Chemical Perturbation Carcinogenicity Signatures
Set type: small molecule perturbation
Association: gene-small molecule perturbation associations by differential expression of gene following small molecule perturbation
Measurement: gene expression by L1000 assay

Increased expression (27):
P4HTM, ABCC5, E2F2, CIAO3, ANO1, GPER1, C2CD2, TBPL1, CSK, INPP4B, MLLT11, CHMP6, NUDT9, NR1H2, CEBPD, DCUN1D4, NOTCH1, PPARG, HEBP1, SOCS2, DNAJC4, RRS1, MAP3K4, NMU, DIPK1A,
RALGDS, WDTC1

Decreased expression (22):
CNDP2, LDHD, PKIG, DNAJA3, DHRS7, TARBP1, CLTB, FBXL12, MAP7, ADI1, PRPF4, VDAC1, HMGCS1, NR2F6, RPL18A, SSBP2, TLE1, SLC5A6, CCNB1, HMG20B, TRIM9, MAPK13

Gene list: CRCGN012_HEPG2_24H:P12
n-(1-naphthyl)ethylenediamine.2hcl 1.25 um perturbation at 24 h in HEPG2 (Carcinogenome)
